Organism: Homo sapiens
Source: Enrichr library LINCS L1000 Chem Pert
Set type: genes differentially expressed after treatment with a drug or compound
Resource: https://clue.io/

Up-regulated or higher (49):
CD163, CITED2, DDIT3, DDIT4, DENND2D, DNAJB1, DNAJB2, DNAJB6, DNAJB9, EDEM1, EFEMP1, FBN2, GLUL, GRB10, H2BC8, HERPUD1, HMGCS1, HMOX1, HSP90B1, HSPA1A, HSPA4L, HSPA5, HSPA6, HSPB1, HSPH1,
JUN, LDLR, MLLT11, MYO6, NRIP1, POU4F1, PROS1, PSAP, RCBTB2, RHCG, RHOB, RND3, S100A10, SCD, SERP1, SLC24A3, STC1, SYCP2, TBC1D31, TES, TFPI, TNFAIP3, TOM1L1, TSC22D3

Down-regulated or lower (53):
ACTA2, AKIRIN1, ALCAM, ALG8, BGN, CBR3, CDH1, CDKN2A, CEACAM1, CPB1, CRIP1, CTNND1, CX3CL1, EGR3, EPCAM, FASTKD5, FCER1A, FGFR3, FXYD3, GCA, GJA1, GPX3, GYG1, HES1, HOXB2,
ID1, ID4, IDO1, IER3, IGL, JADE2, JAG1, LGALS3BP, LRRC15, LSM1, LTF, LUM, MRPL15, MRPS30, NOP16, NPY1R, NR4A3, OXA1L, POSTN, RAPGEF5, RBP1, SLPI, SPON1, TACSTD2, TCF4,
TM4SF1, TNIP1, XBP1

Gene set: LJP006 SKBR3 3H-geldanamycin-10
